# CRCGN015_MCF10A.WT.HP_24H:H15

Organism: Homo sapiens
Source: Harmonizome dataset Carcinogenome Chemical Perturbation Carcinogenicity Signatures
Set type: small molecule perturbation
Association: gene-small molecule perturbation associations by differential expression of gene following small molecule perturbation
Measurement: gene expression by L1000 assay

methyl methacrylate 10.94 um perturbation at 24 h in MCF10A.WT.HP (Carcinogenome)

Increased expression (7):
- MEF2C (myocyte enhancer factor 2C)
- SNAP25 (synaptosome associated protein 25)
- AGR2 (anterior gradient 2, protein disulphide isomerase family member)
- WIF1 (Wnt inhibitory factor 1)
- RRS1 (regulator of ribosome synthesis 1)
- PDIA5 (protein disulfide isomerase family A member 5)
- NSG2 (neuronal vesicle trafficking associated 2)

Decreased expression (12):
- SLC35F2 (solute carrier family 35 member F2)
- VDAC1 (voltage dependent anion channel 1)
- CNDP2 (carnosine dipeptidase 2)
- SNCA (synuclein alpha)
- TENT4A (terminal nucleotidyltransferase 4A)
- PIK3C2B (phosphatidylinositol-4-phosphate 3-kinase catalytic subunit type 2 beta)
- ALAS2 (5'-aminolevulinate synthase 2)
- DYNC2H1 (dynein cytoplasmic 2 heavy chain 1)
- ITGAE (integrin subunit alpha E)
- HBG1 (hemoglobin subunit gamma 1)
- NT5DC2 (5'-nucleotidase domain containing 2)
- AHSP (alpha hemoglobin stabilizing protein)
